# CRCGN012_HEPG2_24H:C17

Organism: Homo sapiens
Source: Harmonizome dataset Carcinogenome Chemical Perturbation Carcinogenicity Signatures
Set type: small molecule perturbation
Association: gene-small molecule perturbation associations by differential expression of gene following small molecule perturbation
Measurement: gene expression by L1000 assay

4,4'-methylene-bis(2-methyl?aniline) 2.5 um perturbation at 24 h in HEPG2 (Carcinogenome)

Increased expression (45):
- INPP4B (inositol polyphosphate-4-phosphatase type II B)
- CHN1 (chimerin 1)
- PNKP (polynucleotide kinase 3'-phosphatase)
- PRR15L (proline rich 15 like)
- P4HTM (prolyl 4-hydroxylase, transmembrane)
- MAMLD1 (mastermind like domain containing 1)
- RELB (RELB proto-oncogene, NF-kB subunit)
- PLSCR1 (phospholipid scramblase 1)
- TIAM1 (TIAM Rac1 associated GEF 1)
- IKZF1 (IKAROS family zinc finger 1)
- ADRB2 (adrenoceptor beta 2)
- CSK (C-terminal Src kinase)
- LCN2 (lipocalin 2)
- CAPN1 (calpain 1)
- BACE2 (beta-secretase 2)
- RPL39L (ribosomal protein L39 like)
- MNAT1 (MNAT1 component of CDK activating kinase)
- PLCB3 (phospholipase C beta 3)
- MYLK (myosin light chain kinase)
- BTK (Bruton tyrosine kinase)
- E2F2 (E2F transcription factor 2)
- BZW2 (basic leucine zipper and W2 domains 2)
- CHMP6 (charged multivesicular body protein 6)
- EPHB2 (EPH receptor B2)
- STXBP2 (syntaxin binding protein 2)
- ADGRE5 (adhesion G protein-coupled receptor E5)
- HERC6 (HECT and RLD domain containing E3 ubiquitin protein ligase family member 6)
- HOXA10 (homeobox A10)
- C2CD2 (C2 calcium dependent domain containing 2)
- CARMIL1 (capping protein regulator and myosin 1 linker 1)
- STIMATE (STIM activating enhancer)
- JADE2 (jade family PHD finger 2)
- NUDT9 (nudix hydrolase 9)
- TLR4 (toll like receptor 4)
- AGO2 (argonaute RISC catalytic component 2)
- TGFB3 (transforming growth factor beta 3)
- GADD45A (growth arrest and DNA damage inducible alpha)
- DYRK3 (dual specificity tyrosine phosphorylation regulated kinase 3)
- SHB (SH2 domain containing adaptor protein B)
- CXCL13 (C-X-C motif chemokine ligand 13)
- XPNPEP1 (X-prolyl aminopeptidase 1)
- CD4 (CD4 molecule)
- GNAI1 (G protein subunit alpha i1)
- LMO7 (LIM domain 7)
- ADAM10 (ADAM metallopeptidase domain 10)

Decreased expression (35):
LDHD, CAB39, COG7, ETFB, PCNA, MRPS2, FBXL12, ADI1, PEG10, CNDP2, CDC20, GOLT1B, NVL, KDM3A, MAPK13, TARBP1, ZMIZ1, HSD17B11, IARS2, GET1, GNAS, RALA, LOC124907782, GDF15, NGRN,
FGFR4, DNM1L, FOS, NRIP1, CYP17A1, RNF125, YME1L1, STAMBP, C5, BIRC2
